# AA-90-AU53_1uM

Organism: Homo sapiens
Source: Harmonizome dataset NIBR DRUG-seq U2OS MoA Box Gene Expression Profiles
Set type: drug perturbation
Association: gene-drug perturbation associations by differential expression of gene following drug perturbation
Measurement: gene expression by RNA-seq

Dose=1uM, Sumatriptan, 5-HT1B Agonists;5-HT1D Agonists targeting HTR1B, HTR1D, HTR1F (Novartis, 5358)

Increased expression (3):
RHOG PHPT1 TMEM258

Decreased expression (2):
ZNF747, FAM222B

Link: https://pubchem.ncbi.nlm.nih.gov/compound/5358
